Organism: Homo sapiens
Source: Enrichr library LINCS L1000 Chem Pert Consensus Sigs
Set type: genes differentially expressed after treatment with a drug or compound
Resource: https://maayanlab.cloud/sigcom-lincs/#/Download

Up-regulated or higher (246):
ABCB1, ACKR1, ACOT7, ADAM28, ADAMTS1, ADD3, AEBP1, AK4, ALDH1A3, ALDH5A1, ANGPTL2, AP2M1, APOLD1, AQP1, ARPP19, ASAP2, ASPN, ATF3, ATP1B3, ATP6AP1, ATP6V0B, B4GALT6, BCAP31, BCHE, BHLHE40,
BHLHE41, BIRC5, BSG, BUD23, CALD1, CAMP, CAPG, CASP2, CCL19, CCL20, CCN1, CD320, CD81, CD9, CETN2, CHPF, CLU, COG5, COXFA4L2, CSRP2, CST3, CST7, CSTA, CTSC, CTSV,
CTSZ, CTTN, CXADR, CXCL10, CXCL8, CXCL9, CYFIP1, CYP1A2, CYP27B1, CYP2J2, DACH1, DDHD2, DDOST, DEFA4, DGAT1, DNAJC10, DNASE1L3, ECM1, EDN1, EGR1, EHBP1, EIF4G3, EIF5A, EMD, EMP1,
EOGT, ERO1A, ERP44, ESR1, F2R, F8, FABP4, FABP5, FAM162A, FAM3C, FGFR3, FHL1, FLNA, FMO2, FOS, FOSB, FPR3, FUBP1, GAD1, GADD45B, GALNT12, GBP1, GGH, GLIPR1, GNG10,
GNG12, GPC4, GPM6A, GPM6B, GPX1, GRIA2, GUCY1A1, GUK1, GUSB, HEY1, HIRA, HLA-C, HLA-DQA1, HMGN5, HNRNPL, IDO1, IER3, IFI27, IFI6, IFITM1, IGFBP3, IL1A, IL1RN, IL2RG, IL7R,
IRF8, ISG15, ITFG1, ITGB5, JAG1, KRT6B, LAGE3, LEF1, LIG1, LPAR3, LPL, LRPAP1, LRRFIP1, LY6E, LYPLA1, MAGEA3, MAGEA6, MAGT1, MCUR1, MEIS2, METRN, MFAP2, MMP9, MSX1, MTR,
MXI1, MYCBP, NDUFA1, NDUFB2, NENF, NETO2, NME1, NME4, NPIPB3, NT5DC2, NTM, NUCB1, NUTF2, PDIA3, PDIA5, PDLIM1, PERP, PHACTR1, PHLDA1, PIGT, PLAUR, PLTP, PLVAP, POLR2I, PRAME,
PRDX4, PRPF39, PRR7, PRSS21, PTCH1, RAB38, RAI2, RAMP1, RBP1, REEP5, RGS5, RPIA, RPL10, RPS4Y1, S100A8, SCD5, SCG2, SCP2, SDC2, SDF4, SELENOP, SERPINF1, SERPING1, SGCB, SH3YL1,
SLC19A1, SLC39A6, SLC5A6, SLC6A8, SNX10, SORBS3, SOX17, SPARC, SPARCL1, SPRR2B, SPRY4, SSR3, SSR4, ST14, TAP2, TAPBP, TARDBP, TCERG1, TFDP1, TFPI2, TGFA, TGFBI, THBS1, THBS2, THY1,
TIMP3, TKTL1, TMBIM6, TMEM109, TMEM45A, TNFAIP3, TRMT2B, TSPAN13, TSPAN7, TYROBP, UBL5, UGCG, VDAC1, VIM, VWF, WASF3, WLS, XAF1, ZNF264, ZNF532, ZNF551

Down-regulated or lower (245):
ORAI3, HNRNPF, PEG3, ARNT2, RXRA, CHI3L2, OXA1L, MLH1, FADS1, USP22, ABCC3, EIF3D, CBX1, ADGRG2, GRK5, BEX3, ASS1, ZDHHC6, DMBT1, CDKN1A, HSPA2, APEX1, SYNJ2, PRKCA, NAV2,
FA2H, ADAMTS5, KEAP1, AVPI1, CDKN1B, VAPB, IGF1R, FOXO1, KIF13B, CCNB1, ASF1A, CALCA, CRK, IMPDH2, LXN, MB, TXNRD1, WDTC1, PUF60, GPX2, CITED2, PEX11B, ELF5, CHST2, ALDH3A2,
GABRP, STK24, TBP, CCNA2, ERBB2, CLTA, FTH1, GCH1, ACBD3, GCNT3, WBP1L, IRS2, ZNF146, GALNT6, RAB29, EIF3F, BASP1, SMARCD3, GNE, SYT17, MAVS, TYMS, TINF2, CDC20, LRRC1,
TRIM16, KLHDC2, KRT7, IDI1, TM4SF20, ISG20, ASXL2, TPD52L1, TST, PUDP, TCF7L1, GCLM, ARMCX2, PSMG1, HMOX1, SERPINB9, TUBA4A, PHF3, RXYLT1, ZHX2, METTL18, WDR6, GAREM1, MRPL49, SQSTM1,
SGCE, HSPA8, POLD4, NEU1, TUBB4B, ARMCX1, PTX3, SYNRG, VAPA, PLAAT3, SOBP, TNFRSF1A, UQCRFS1, MUC5B, PLCXD1, PAPSS2, DKK1, FNBP1, DNAJB1, CLTC, TSPYL5, CDKN3, IMPA2, PDGFD, TBL1X,
UAP1L1, SLC4A4, NRIP1, RGS13, WTAP, SMAP1, AKR1C3, ATP1B1, RARRES1, DEFA5, PLK2, GLOD4, JCHAIN, RRAS2, MARCKS, DAPK1, CYBC1, AKR1C1, RGS2, NDC80, CANT1, TOX, DUOX2, ZNF638, RNF19B,
DPYD, AKR1C2, EXT1, RBM47, SLC6A14, SERPINB5, GSPT2, SASH1, HMGCS1, EPS8, CCNG2, CSGALNACT1, NPEPPS, UCP2, XBP1, KLK6, LASP1, SAP30, STAP1, EGLN2, CIRBP, PTEN, POU2AF1, RIN2, RRAGC,
NT5C2, MTUS1, KLK5, BTG1, SLC2A10, RPL36AL, SLC7A11, TRAPPC3, RBM23, VGLL4, MRPL12, SGMS1, CDC42EP3, TIMM9, GALE, MARCKSL1, TRIM29, CCDC28A, CYREN, NFYC, LSS, KRT15, IMP3, SPINK1, SMPDL3A,
SPINK4, UGT2B17, MGAT2, CHN2, AKAP10, PANK2, TFAP2C, CDC25B, ZBED5, CX3CR1, RTRAF, MSRB1, BAG3, CD55, NID2, PEG10, MRPS2, FBL, TXLNA, FGG, FCGBP, RHOF, IRS1, ARFIP2, GDI2,
GLRX, POP4, OPN3, FOXA1, CEBPA, PPFIBP2, S100P, ATMIN, CLCA1, FUT8, AKR1B10, PNMA8A, EEIG1, CEMIP, MAP2K4, PLIN2, TRIP6, PCNA, CHMP7, MET

Gene set: 5-Iodotubercidin
